Organism: Homo sapiens
Source: Harmonizome dataset Tahoe Therapeutics Tahoe 100M Perturbation Atlas
Set type: drug perturbation
Association: gene-drug perturbation associations by differential expression of gene following drug perturbation
Measurement: gene expression by RNA-seq

Increased expression (100):
FTH1, PTMA, HILPDA, NAMPT, BHLHE40, RPS3, NPM1, RPL23, SLC2A3, HSP90AA1, SET, MT2A, XPO1, RPLP1, EIF1, RPL26, NUP58, CHD1, B2M, PNISR, RBPJ, LOC102724023, TRA2A, RPS12, RPL35A,
KIF5B, PCBP2, RPL12, HDGF, RNF145, FTL, SNX14, ADM, ANKRD37, SRRM2, ARRDC3, MATR3, NAP1L1, P4HA1, HNRNPDL, DDIT4, CIB1, WSB1, BIRC3, RSRC2, SF3B2, RPL37A, SREK1, TPI1, TMEM41B,
EEF2, IGFBP3, DNAJC1, SCD, PCLO, S100A9, CALR, LUC7L3, RPS17, LRRFIP2, HNRNPH1, FMNL2, PFN1, PRP4K, VIM, RAB6A, SYNE2, EIF4B, HNRNPU, PSMA7, ERRFI1, TPM3, KMT2E, RNASE1, HNRNPC,
INSIG1, UBR5, HSPA4, SMAP1, RAD23B, YAP1, AP2B1, ZBTB1, RPL21, RANBP9, WDR43, CCNL1, RPS2, LGALS1, RPS8, STAT1, OGT, ATP5F1E, RACK1, PPP1R15A, CEP250, RAB1A, MAP4K5, CUL4B, HNRNPA1

Decreased expression (100):
- GAPDH (glyceraldehyde-3-phosphate dehydrogenase)
- SMYD3 (SET and MYND domain containing 3)
- TAS2R14 (taste 2 receptor member 14)
- FNDC3B (fibronectin type III domain containing 3B)
- IMMP2L (inner mitochondrial membrane peptidase subunit 2)
- ATM (ATM serine/threonine kinase)
- OSMR (oncostatin M receptor)
- ZSWIM6 (zinc finger SWIM-type containing 6)
- MAPKAP1 (MAPK associated protein 1)
- PHLDB2 (pleckstrin homology like domain family B member 2)
- THSD4 (thrombospondin type 1 domain containing 4)
- LOC112694756 (uncharaterized LOC112694756)
- SRGAP1 (SLIT-ROBO Rho GTPase activating protein 1)
- FMN1 (formin 1)
- ANKRD28 (ankyrin repeat domain 28)
- PITPNC1 (phosphatidylinositol transfer protein cytoplasmic 1)
- MBD5 (methyl-CpG binding domain protein 5)
- DST (dystonin)
- SMAD3 (SMAD family member 3)
- ZC3HAV1 (zinc finger CCCH-type containing, antiviral 1)
- TRIO (trio Rho guanine nucleotide exchange factor)
- HMGA2 (high mobility group AT-hook 2)
- SMURF2 (SMAD specific E3 ubiquitin protein ligase 2)
- VCL (vinculin)
- ZBTB20 (zinc finger and BTB domain containing 20)
- FNIP1 (folliculin interacting protein 1)
- NCEH1 (neutral cholesterol ester hydrolase 1)
- LDHA (lactate dehydrogenase A)
- SLC38A2 (solute carrier family 38 member 2)
- CD44 (CD44 molecule (IN blood group))
- DPYD (dihydropyrimidine dehydrogenase)
- BIRC6 (baculoviral IAP repeat containing 6)
- DIAPH3 (diaphanous related formin 3)
- SMC4 (structural maintenance of chromosomes 4)
- ACTG1 (actin gamma 1)
- SVIL (supervillin)
- USP34 (ubiquitin specific peptidase 34)
- PBX3 (PBX homeobox 3)
- PALM2AKAP2 (PALM2 and AKAP2 fusion)
- KIAA1328 (KIAA1328)
- EFNA5 (ephrin A5)
- UACA (uveal autoantigen with coiled-coil domains and ankyrin repeats)
- IGF2BP3 (insulin like growth factor 2 mRNA binding protein 3)
- NAV3 (neuron navigator 3)
- AP3B1 (adaptor related protein complex 3 subunit beta 1)
- ABL2 (ABL proto-oncogene 2, non-receptor tyrosine kinase)
- MBNL1 (muscleblind like splicing regulator 1)
- TOP2A (DNA topoisomerase II alpha)
- EXOC6B (exocyst complex component 6B)
- ATG7 (autophagy related 7)
- LPP (LIM domain containing preferred translocation partner in lipoma)
- SAMD4A (sterile alpha motif domain containing 4A)
- JMJD1C (jumonji domain containing 1C)
- NALCN (sodium leak channel, non-selective)
- TBC1D8 (TBC1 domain family member 8)
- MKI67 (marker of proliferation Ki-67)
- SLC36A4 (solute carrier family 36 member 4)
- GPATCH2L (G-patch domain containing 2 like)
- SEMA3A (semaphorin 3A)
- BCAR3 (BCAR3 adaptor protein, NSP family member)
- ASPM (assembly factor for spindle microtubules)
- NEDD4L (NEDD4 like E3 ubiquitin protein ligase)
- STARD13 (StAR related lipid transfer domain containing 13)
- RAD51B (RAD51 paralog B)
- PDE8A (phosphodiesterase 8A)
- TPT1 (tumor protein, translationally-controlled 1)
- PHF14 (PHD finger protein 14)
- SEMA3C (semaphorin 3C)
- COMMD10 (COMM domain containing 10)
- SDCCAG8 (SHH signaling and ciliogenesis regulator SDCCAG8)
- LRCH3 (leucine rich repeats and calponin homology domain containing 3)
- RNF213 (ring finger protein 213)
- ASH1L (ASH1 like histone lysine methyltransferase)
- FLNB (filamin B)
- CLASP2 (cytoplasmic linker associated protein 2)
- ARB2A (ARB2 cotranscriptional regulator A)
- FER (FER tyrosine kinase)
- ARL6IP1 (ARL6 interacting reticulophagy regulator 1)
- IL6ST (interleukin 6 cytokine family signal transducer)
- CENPF (centromere protein F)
- PRH1 (proline rich protein HaeIII subfamily 1)
- EXT1 (exostosin glycosyltransferase 1)
- CRIM1 (cysteine rich transmembrane BMP regulator 1)
- DYNC1H1 (dynein cytoplasmic 1 heavy chain 1)
- INTS6 (integrator complex subunit 6)
- DLG1 (discs large MAGUK scaffold protein 1)
- ATF7IP (activating transcription factor 7 interacting protein)
- ELL2 (elongation factor for RNA polymerase II 2)
- PCNX4 (pecanex 4)
- UGGT2 (UDP-glucose glycoprotein glucosyltransferase 2)
- AK1 (adenylate kinase 1)
- AHNAK (AHNAK nucleoprotein)
- MAP3K20 (mitogen-activated protein kinase kinase kinase 20)
- TEAD1 (TEA domain transcription factor 1)
- ANO6 (anoctamin 6)
- BPTF (bromodomain PHD finger transcription factor)
- N4BP2L2 (NEDD4 binding protein 2 like 2)
- VPS13C (vacuolar protein sorting 13 homolog C)
- HERC4 (HECT and RLD domain containing E3 ubiquitin protein ligase 4)
- EXOC4 (exocyst complex component 4)

Gene set: Osimertinib (mesylate)_SW 1271
Osimertinib (mesylate) perturbation in SW 1271 cell line (Tahoe Therapeutics)
